PBRM1 OE CAKI2 HUMAN GSE76199 RNASEQ
Homo sapiens, Enrichr library TF Perturbations Followed by Expression

Study: GSE76199
Set type: genes differentially expressed after knockdown, knockout, mutation or overexpression of the named gene
Resource: http://www.ncbi.nlm.nih.gov/geo/

Up-regulated or higher (202):
ANXA4, MYL12B, RACK1, RPL26, MYL12A, RPS11, RPS17, GAPDH, RPS27, RPL4, EIF4A1, RPLP1, RPL27A, RPL14, UBE2L3, ATP5MC3, RDH10, RPS4X, MMP7, TPT1, S100A6, ITGA3, NME2, ENO1, RPS3A,
PGAM4, MRPL51, EWSR1, UGDH, RPL10A, RPS10, TMBIM6, DYNLL1, PPP1R8, RMRP, ITM2B, APMAP, B2M, ACTL6A, RPL39, GTF2IP4, AKR1B10, UCHL1, ANXA2, FABP5P11, IGFBP3, SLC3A2, DNAJA1, TMSB4X, CBX3,
PPIB, RPS7, SDCBP, EIF5A, TXNDC5, RPS29, NPM1, EEF1G, ATP5PO, FTL, FTH1, RPL9P8, CRYBG1, LGALS1, RPL36, DAZAP2, RPL15, MBNL1, LOC102724594, COPB2, EEF1A1, RPS21, MDH1, YIPF3, ANXA1,
RER1, RPL13A, RSL24D1, RGPD5, COX7C, UBA52, CCT3, RPL27, SNU13, TXN, MORF4L2, PSMB1, TMSB10, RBMX, MKI67, ENSA, MYL6, RPS15A, RAB1A, BNIP3, FHL2, FKBP1A, LSM4, BZW1, PPP1CB,
SPINT2, SEC61B, PSMA6, P4HB, SSR1, NDUFS5, ATP5F1E, EIF3D, RPS6, BCLAF1, PGK1, COXFA4, FN1, S100A11, SEC61G, RPS3, SLC25A3, AMIGO2, BTBD10, RPS27A, TUBA1B, USP22, THBS1, MTRNR2L11, SUMO3,
RPLP0, RPL41, CANX, RPS18, GOLGA4, NQO1, RPL30, DNAJC10, EIF4H, APP, KPNB1, FANCA, RPS2, SRP14, RPL12, RPL37A, SARNP, RPS2P5, RPL37, RPL31, CALM2, TAGLN2, LDHB, AK2, RPL22,
RPL3, ZMIZ1, RPS19, PSMD2, ATP5F1B, CLIC1, MT-CO3, RPSA, RPL19, MTRNR2L12, RPS24, RPLP2, S100A9, RPL23, UGT1A9, RPS14, LDHA, COPZ1, RPS20, MTRNR2L1, HLA-B, ACADVL, PAIP2, UBC, SST,
AKR1C3, RPN1, CDRT4, UQCRH, RCN1, RPL32, RPL7, RPS23, PFKFB3, PRDX1, KPNA2, MLEC, TALDO1, HMGN2, UBB, MAP4K4, PDIA4, MGST1, YBX1, EIF3C, TPI1, HSPE1, CCN2, ARPC2, COPG1,
CALR, VIM

Down-regulated or lower (398):
AAK1 ABCC1 ABCC3 ABCF1 ABL1 ACTB ACTG1 ACTN4 ACTR2 ACVR1B ADD1 ADD3 ADGRG1 ADGRG2 AHNAK AHNAK2 AKR1C1 AKR1C2 ALDOA ANKLE2 ANKRD11 ANKRD52 ANP32E ANXA11 AP1B1
APOL6 APPL1 ARHGAP29 ARMCX3 ARPC1A ARPC5 ASXL1 ATAD2 ATF4 ATP6V0A1 ATP9A ATXN2L AXL B4GALNT1 B4GALT1 BAG6 BAZ2A BHLHE40 BIRC3 BIRC6 BMP2K BZW1P2 CA12 CA8 CALM1
CAMSAP2 CAND1 CAPZA1 CAV1 CAV2 CBX5 CBX6 CCND1 CCND3 CCNYL1 CCT6A CD109 CD151 CD276 CDC37 CDCP1 CDK1 CDK6 CDKN1B CELF1 CELSR1 CENPF CERS2 CFL1 CLDN1
CLDN4 CLTC CMBL CNN2 COASY COL18A1 COL4A1 COL4A2 COL7A1 CREB5 CS CTNNA1 CTSB CTSD CUX1 CYP4F11 CYP4F3 DDX17 DDX21 DDX3X DEK DPY19L1 DPYSL3 DST DYNC1H1
E2F3 ECT2 EEF1A2 EEF2 EEIG1 EGFR EIF1 EIF2AK4 EIF4G1 EIF5 ELK4 EPB41L2 EPDR1 FAM107B FAT1 FBRSL1 FGFR1 FLNA FLNB FNDC3B G3BP1 G6PD GCLC GCLM GCN1
GFPT1 GLS2 GLUD1 GNA13 GNAS GNB1 GNS GOLGA8A GSR GTF2IP1 GULP1 H3-3A H3-3B HACD3 HCFC1 HDGF HECTD4 HIBADH HIPK2 HLA-A HLA-C HMGA1 HMGA2 HMGB1 HNRNPA1
HNRNPA2B1 HNRNPH1 HNRNPL HNRNPU HOMER2 HP1BP3 HPS5 HSP90AA1 HSP90AB1 HSP90B1 HSPA1A HSPA1B HSPA9 HSPD1 HSPG2 HUWE1 ICE1 IGF1R IGFN1 IPMK IQGAP1 IQGAP3 IRAK1 ITGAV ITGB1
ITPR3 JAG1 JCAD JPT2 KDM1A KIAA1671 KIF5B KMT2D KTN1 LAMA5 LAMB3 LAMC2 LARP1 LBR LGR4 LIMS1 LMF2 LMNB1 LRP4 LRRC58 LRRK1 MAP1B MAP4 MAPKAPK3 MARCHF7
MAT2A MAVS MCFD2 MCM7 MDM2 MET METAP2 MSN MT-ATP6 MT-CO1 MT-CO2 MT-CYB MT-ND1 MT-ND2 MT-ND3 MT-ND4 MT-ND4L MT-ND5 MT-ND6 MTCL1 MTCL2 MTDH MTHFD2 MTND2P28 MYC
MYH9 MYO1B NAA50 NAV1 NBPF19 NF1 NFAT5 NIBAN2 NOC2L NOMO1 NOMO3 NOP56 NPEPPS NPIPB5 NR1D2 NRCAM NRP1 NSD2 NUCB1 NUFIP2 NUP107 NUP210 NUP62 OAS3 OAZ1
OBSCN OGT OLA1 PA2G4 PABPC1 PALLD PARP1 PAWR PAX8 PCBP2 PCNT PCNX3 PDIA3 PEDS1-UBE2V1 PEG10 PFKP PGRMC1 PLEC PLOD1 PNISR PPM1G PPP1R12A PREX1 PRKACA PRKCI
PRKDC PRRC2A PRRC2B PTAR1 PTBP3 PTGES3 PTMA PTP4A1 PTPRK PURB PXDN PYGB QSOX1 RAB10 RAP1B RBM47 RBMS1 RDX RGPD6 RIPOR1 RNASE1 RNF213 RNF40 RPE RRBP1
RTN4 SACS SAMD4B SBF1 SBNO1 SBNO2 SDF4 SEC16A SEC61A1 SELENOI SEPTIN10 SERINC3 SERPINB8 SF3A1 SF3B1 SFPQ SH3RF2 SHISA2 SLC1A5 SLC2A1 SLC2A4RG SLC35F5 SLC44A1 SLC5A3 SLC7A11
SLC7A5 SMARCA4 SMARCA5 SMCHD1 SMCR8 SMG1 SMIM14 SNX17 SON SPAG9 SPART SPEN SPTBN1 SQSTM1 SRC SRRM2 SRSF11 SRSF2 SRXN1 STAT1 STAT6 STX16 SVIL SYNE2 SYPL1
SYT13 TACC3 TAOK1 TARS1 TASOR2 TBC1D9B TCEAL9 TDP2 TEAD1 TENM3 TERF1 TJP1 TM9SF4 TMEM127 TNPO1 TNRC18 TOP2A TPD52L2 TPM4 TPX2 TRAK1 TRIB3 TRIM28 TRIM44 TRRAP
TSC2 TUBB2A TUFM TVP23C-CDRT4 TXNRD1 UBA1 UBAP2L UBE2H UBR4 UBR5 UGT1A6 UHMK1 VARS1 VCAN VCP WNK1 XPO1 XPOT YBX3 YWHAQ YWHAZ ZC3H7B ZNF292
